# Eplerenone_SNU-1

Organism: Homo sapiens
Source: Harmonizome dataset Tahoe Therapeutics Tahoe 100M Perturbation Atlas
Set type: drug perturbation
Association: gene-drug perturbation associations by differential expression of gene following drug perturbation
Measurement: gene expression by RNA-seq

Eplerenone perturbation in SNU-1 cell line (Tahoe Therapeutics)

Increased expression (100):
- TMSB4X (thymosin beta 4 X-linked)
- VCL (vinculin)
- AHNAK (AHNAK nucleoprotein)
- EEF2 (eukaryotic translation elongation factor 2)
- PKM (pyruvate kinase M1/2)
- EGFR (epidermal growth factor receptor)
- EEF1A1 (eukaryotic translation elongation factor 1 alpha 1)
- EZR (ezrin)
- PDE4D (phosphodiesterase 4D)
- PABPC1 (poly(A) binding protein cytoplasmic 1)
- NBEA (neurobeachin)
- NFAT5 (nuclear factor of activated T cells 5)
- ITGB1 (integrin subunit beta 1)
- ADAM10 (ADAM metallopeptidase domain 10)
- PYGB (glycogen phosphorylase B)
- POTEF (POTE ankyrin domain family member F)
- MINDY2 (MINDY lysine 48 deubiquitinase 2)
- ENOX1 (ecto-NOX disulfide-thiol exchanger 1)
- TJP1 (tight junction protein 1)
- EFNA5 (ephrin A5)
- HDAC9 (histone deacetylase 9)
- SCD (stearoyl-CoA desaturase)
- PDE4B (phosphodiesterase 4B)
- TXNRD1 (thioredoxin reductase 1)
- FLNB (filamin B)
- SLC38A2 (solute carrier family 38 member 2)
- LPP (LIM domain containing preferred translocation partner in lipoma)
- NCEH1 (neutral cholesterol ester hydrolase 1)
- FOXP1 (forkhead box P1)
- SOX6 (SRY-box transcription factor 6)
- EXT1 (exostosin glycosyltransferase 1)
- SMYD3 (SET and MYND domain containing 3)
- RTN4 (reticulon 4)
- SPTAN1 (spectrin alpha, non-erythrocytic 1)
- HSP90B1 (heat shock protein 90 beta family member 1)
- ZFAND3 (zinc finger AN1-type containing 3)
- GLI2 (GLI family zinc finger 2)
- TBL1XR1 (TBL1X/Y related 1)
- AGAP1 (ArfGAP with GTPase domain, ankyrin repeat and PH domain 1)
- DSCAM (DS cell adhesion molecule)
- PDGFC (platelet derived growth factor C)
- JMJD1C (jumonji domain containing 1C)
- PTMA (prothymosin alpha)
- MKI67 (marker of proliferation Ki-67)
- SRRM2 (serine/arginine repetitive matrix 2)
- CLIP1 (CAP-Gly domain containing linker protein 1)
- STAT1 (signal transducer and activator of transcription 1)
- EVI5 (ecotropic viral integration site 5)
- RHOA (ras homolog family member A)
- ZEB1 (zinc finger E-box binding homeobox 1)
- DOCK3 (dedicator of cytokinesis 3)
- ZMYND8 (zinc finger MYND-type containing 8)
- EML4 (EMAP like 4)
- CCND1 (cyclin D1)
- ARL4C (ARF like GTPase 4C)
- EIF4A2 (eukaryotic translation initiation factor 4A2)
- PGK1 (phosphoglycerate kinase 1)
- ANXA1 (annexin A1)
- HSP90AB1 (heat shock protein 90 alpha family class B member 1)
- TMF1 (TATA element modulatory factor 1)
- ACTG1 (actin gamma 1)
- TMEM65 (transmembrane protein 65)
- TGFBR3 (transforming growth factor beta receptor 3)
- CAMTA1 (calmodulin binding transcription activator 1)
- B3GALT1 (beta-1,3-galactosyltransferase 1)
- CRIM1 (cysteine rich transmembrane BMP regulator 1)
- GBE1 (1,4-alpha-glucan branching enzyme 1)
- ASAP1 (ArfGAP with SH3 domain, ankyrin repeat and PH domain 1)
- BMP2K (BMP2 inducible kinase)
- OSMR (oncostatin M receptor)
- HNRNPA1 (heterogeneous nuclear ribonucleoprotein A1)
- DUSP4 (dual specificity phosphatase 4)
- NFIA (nuclear factor I A)
- PTPRG (protein tyrosine phosphatase receptor type G)
- HNRNPU (heterogeneous nuclear ribonucleoprotein U)
- KPNB1 (karyopherin subunit beta 1)
- UBR5 (ubiquitin protein ligase E3 component n-recognin 5)
- MYO5C (myosin VC)
- NCKAP1 (NCK associated protein 1)
- IMMP2L (inner mitochondrial membrane peptidase subunit 2)
- PARD3 (par-3 family cell polarity regulator)
- TPM4 (tropomyosin 4)
- EIF2AK2 (eukaryotic translation initiation factor 2 alpha kinase 2)
- RBMS3 (RNA binding motif single stranded interacting protein 3)
- LOXL3 (lysyl oxidase like 3)
- ZNF148 (zinc finger protein 148)
- IBTK (inhibitor of Bruton tyrosine kinase)
- AMOTL2 (angiomotin like 2)
- DIAPH2 (diaphanous related formin 2)
- ATP9B (ATPase phospholipid transporting 9B)
- DPYD (dihydropyrimidine dehydrogenase)
- MTHFD1L (methylenetetrahydrofolate dehydrogenase (NADP+ dependent) 1 like)
- PRPF38B (pre-mRNA processing factor 38B)
- GSK3B (glycogen synthase kinase 3 beta)
- SAMD4A (sterile alpha motif domain containing 4A)
- DSTN (destrin, actin depolymerizing factor)
- EIF3A (eukaryotic translation initiation factor 3 subunit A)
- RAB27B (RAB27B, member RAS oncogene family)
- LDHA (lactate dehydrogenase A)
- KIF5B (kinesin family member 5B)

Decreased expression (100):
- RPS23 (ribosomal protein S23)
- RPS6 (ribosomal protein S6)
- RPLP2 (ribosomal protein lateral stalk subunit P2)
- RPL31 (ribosomal protein L31)
- TPT1 (tumor protein, translationally-controlled 1)
- GAPDH (glyceraldehyde-3-phosphate dehydrogenase)
- RPL36 (ribosomal protein L36)
- RPL23 (ribosomal protein L23)
- RPL26 (ribosomal protein L26)
- FTL (ferritin light chain)
- MT2A (metallothionein 2A)
- RPL9 (ribosomal protein L9)
- RPS19 (ribosomal protein S19)
- RPS3 (ribosomal protein S3)
- RPS25 (ribosomal protein S25)
- RPLP1 (ribosomal protein lateral stalk subunit P1)
- RPL32 (ribosomal protein L32)
- RPS8 (ribosomal protein S8)
- TMSB10 (thymosin beta 10)
- RPS13 (ribosomal protein S13)
- RPL34 (ribosomal protein L34)
- RPL37A (ribosomal protein L37a)
- RPS12 (ribosomal protein S12)
- RPL35A (ribosomal protein L35a)
- RPS29 (ribosomal protein S29)
- PFN1 (profilin 1)
- RPLP0 (ribosomal protein lateral stalk subunit P0)
- S100A9 (S100 calcium binding protein A9)
- RPS14 (ribosomal protein S14)
- RPL11 (ribosomal protein L11)
- RPL13A (ribosomal protein L13a)
- RPS17 (ribosomal protein S17)
- RPL27 (ribosomal protein L27)
- HSPA5 (heat shock protein family A (Hsp70) member 5)
- RPS5 (ribosomal protein S5)
- RPL7A (ribosomal protein L7a)
- RPL5 (ribosomal protein L5)
- RPS10 (ribosomal protein S10)
- RPL35 (ribosomal protein L35)
- RPL17-C18orf32 (RPL17-C18orf32 readthrough)
- RPL18 (ribosomal protein L18)
- RPS16 (ribosomal protein S16)
- RPS24 (ribosomal protein S24)
- FAM162A (family with sequence similarity 162 member A)
- RPL12 (ribosomal protein L12)
- RPS27 (ribosomal protein S27)
- RRBP1 (ribosome binding protein 1)
- RPL38 (ribosomal protein L38)
- WSB1 (WD repeat and SOCS box containing 1)
- RFC3 (replication factor C subunit 3)
- RPL28 (ribosomal protein L28)
- RPS11 (ribosomal protein S11)
- SEC61G (SEC61 translocon subunit gamma)
- RPS27A (ribosomal protein S27a)
- RPL8 (ribosomal protein L8)
- RPS21 (ribosomal protein S21)
- NACA (nascent polypeptide associated complex subunit alpha)
- HSPB1 (heat shock protein family B (small) member 1)
- RPS27L (ribosomal protein S27 like)
- SLC60A2 (solute carrier family 60 member 2)
- MT1X (metallothionein 1X)
- COX6B1 (cytochrome c oxidase subunit 6B1)
- VIM (vimentin)
- APLF (aprataxin and PNKP like factor)
- PRDX2 (peroxiredoxin 2)
- NME2 (NME/NM23 nucleoside diphosphate kinase 2)
- ENY2 (ENY2 transcription and export complex 2 subunit)
- ASTN2 (astrotactin 2)
- SAR1A (secretion associated Ras related GTPase 1A)
- UBA52 (ubiquitin A-52 residue ribosomal protein fusion product 1)
- RPL19 (ribosomal protein L19)
- BZW2 (basic leucine zipper and W2 domains 2)
- DDIT4 (DNA damage inducible transcript 4)
- RPL37 (ribosomal protein L37)
- ATP5MC2 (ATP synthase membrane subunit c locus 2)
- S100A6 (S100 calcium binding protein A6)
- RRAGD (Ras related GTP binding D)
- DDIT3 (DNA damage inducible transcript 3)
- KANSL1L (KAT8 regulatory NSL complex subunit 1 like)
- MED13L (mediator complex subunit 13L)
- POLR2L (RNA polymerase II, I and III subunit L)
- ABHD3 (abhydrolase domain containing 3, phospholipase)
- USP15 (ubiquitin specific peptidase 15)
- ROMO1 (reactive oxygen species modulator 1)
- PIBF1 (progesterone immunomodulatory binding factor 1)
- UQCRB (ubiquinol-cytochrome c reductase binding protein)
- PURA (purine rich element binding protein A)
- MDM2 (MDM2 proto-oncogene)
- COX19 (cytochrome c oxidase assembly factor COX19)
- IFRD1 (interferon related developmental regulator 1)
- TRMT112 (tRNA methyltransferase activator subunit 11-2)
- SRP19 (signal recognition particle 19)
- SLC20A1 (solute carrier family 20 member 1)
- AGR2 (anterior gradient 2, protein disulphide isomerase family member)
- TENT4A (terminal nucleotidyltransferase 4A)
- CCT6A (chaperonin containing TCP1 subunit 6A)
- NAMPT (nicotinamide phosphoribosyltransferase)
- LCORL (ligand dependent nuclear receptor corepressor like)
- RPL36A (ribosomal protein L36a)
- TMEM258 (transmembrane protein 258)
